Organism: Homo sapiens
Source: Harmonizome dataset PerturbAtlas Signatures of Differentially Expressed Genes for Gene Perturbations
Set type: gene perturbation
Association: gene-gene perturbation associations by differential expression of gene A following perturbation of gene B
Measurement: gene expression by RNA-seq

Increased expression (100):
USP53 LAMC1 SERPINE1 SERPINE2 RTN4 PDIA4 PALM2AKAP2 CD276 EPAS1 H1-0 LMAN1 DYNC1H1 SCARB2 CCL2 CXCL1 CRIM1 SDCBP TGFBI LITAF ATP1B3 DRAM1 MACF1 TNC DDR2 ADAMTS1
RNF213 TNPO1 CSF1 TXNRD1 IQGAP1 CCND1 LAMA4 HSPA5 MCFD2 ZC3H7B TNFRSF11B RAI14 CDC50A C3 NFE2L1 COL4A1 FRMD6 TRIO OAS3 CD44 CAPRIN1 CLSTN1 ATP2B1 ATP2B4 STAT1
ITGA3 MTPN DST AKR1B1 SSR3 SCRN1 ADAM9 HEG1 DKK3 B2M IGFBP3 ANTXR1 YWHAQ GNS ITGA5 IGF2R DAG1 MCL1 TRNP1 HLA-B SLC38A1 SLC38A2 FBN1 CTSK IGFBP5
ARHGAP29 PAPSS2 LOXL4 MAP4K4 FGF2 MYLK MLF2 PTGS1 SLC39A14 IL6ST NT5E GPNMB HLA-C PRRX1 TMEM132A SULF1 RND3 SPTBN1 NEK7 TM9SF3 KPNA2 PRNP CANX MME C1S

Decreased expression (100):
CDKN1C, BMF, SEPTIN4, SOX6, INHBE, ABCC9, LTC4S, COXFA4L2, LOC388849, TMEM91, IRF6, TBX15, P4HA3, CCL8, SHF, GLIS1, PLPPR3, LFNG, SLC39A4, SCN5A, FABP3, GABRA5, NUDT8, KCNJ8, CHRD,
FAM78A, LRRC71, PNPLA3, CBS, RUBCNL, ASB5, GRID1, GIPR, GBGT1, HOXC11, HOXC10, SPAG4, SAA1, CPAMD8, PTP4A3, ULBP1, HOXC6, AMPH, TGFBR3L, TACSTD2, DTX4, PRRT2, PCBP3, LZTS1, PTH1R,
PLA2G6, NTF3, LYL1, TMEM130, CBX8, HOXD9, NAALADL1, PCED1B, LLGL2, VAX2, DUSP23, FAHD2B, DOCK8, MYO15B, CEND1, PCSK9, ABI3, IQCN, KRT33B, TRIM7, SLC38A5, HOXA9, EMB, PEX11G, ACE,
CPM, GSTO2, IRX6, IRX2, EYA2, SMCO4, MYL3, ATP2A3, RAC3, TSHZ2, JCHAIN, ANKRD2, COMTD1, RADIL, KRT16, KRT15, HSPB3, LRATD1, PMEPA1, ANKRD35, RGN, PHYHD1, MT1F, KIF26A, CORO6

Gene set: Perturb_5880_OE_H3C1_SRP106792
OE perturbation targeting H3C1 in fibroblast cell line (Study accession: SRP106792) (PerturbAtlas)
